Organism: Homo sapiens
Source: Enrichr library LINCS L1000 Chem Pert Consensus Sigs
Set type: genes differentially expressed after treatment with a drug or compound
Resource: https://maayanlab.cloud/sigcom-lincs/#/Download

Up-regulated or higher (244):
ABCC4, ACADL, ACTA2, ADD3, ADGRG6, ADI1, ADIRF, ADM, AKT3, ALCAM, APOD, APOLD1, ARHGDIA, ARHGEF6, ASCL1, ASPA, ATP6V0E2, BANK1, BBOX1, BDH2, BHLHE41, C3, C7, CALM3, CALR,
CASP10, CCL19, CCL21, CCN1, CCN2, CCNF, CCR5, CD38, CD40, CD83, CDC20, CDKN1B, CHMP2A, CHMP4A, CHN1, CLGN, CNDP2, COCH, COL10A1, COL11A1, COL15A1, COL1A2, COL5A2, CPNE1, CRIP1,
CRISP3, CRISPLD2, CRYBG1, CSGALNACT1, CSRP2, CST1, CST4, CXCL10, CYCS, CYP27B1, DBI, DDX42, DHRS2, DLC1, DLK1, DSP, DZIP1, EGFL6, EGR2, EIF5A, ELF5, ENPP1, ENTPD3, F2R, F2RL1,
FABP4, FAM162A, FMO1, FMO2, FOLR1, FOXG1, FRZB, GAS1, GAS7, GBP2, GCH1, GCHFR, GEM, GGT1, GNAS, GOLT1B, GPATCH8, GPD1L, GPM6B, GREM1, GSPT2, GSTA1, GSTM5, GUCY1A1, GULP1,
HDDC2, HMGCS2, HMGN3, HOPX, HOXB6, IARS2, ICAM2, IKBKE, IL32, IL7R, IQGAP2, ISG15, ITGB1BP1, ITPA, JAM3, KCNJ16, KLF2, KRT13, KYNU, LAMP5, LAP3, LDHB, LEPROTL1, LGALS2, LIMS1,
LMO3, LPL, LRRC17, LTBP2, LTF, LUM, LY86, MAGEA12, MAGEA3, MAGEA6, MAMLD1, MBD2, MFHAS1, MGAT2, MGP, MT1E, MT1F, MT1G, MT1H, MT1HL1, MT1M, MT1X, MXRA5, MYBPC1, MYCL,
MYH11, MYLK, NAAA, NDUFA3, NDUFAF3, NECTIN3, NEK2, NLRP2, NOAZFP, NOTCH2, NPTN, NPY, NR2F1, NR4A1, NR4A2, NTRK2, NUDT9, OXTR, PALLD, PCNA, PFKFB3, PGAM1, PHACTR2, PHLDA1, PIP,
PKP1, PLIN2, PNKP, PNMA8A, PODXL, POSTN, PPIH, PPP3CA, PRDX1, PRPF4, PSMD11, RAB14, RAB29, RABGAP1L, RARRES2, RBM34, RGS5, RHOBTB3, RPS5, S100A4, SAMHD1, SATB1, SCAND1, SCGB1D2, SCGB2A1,
SCGB2A2, SCPEP1, SEC11A, SERINC5, SERPINA1, SFRP1, SGCE, SLC17A3, SLC2A1, SLC2A10, SLC30A1, SLC35F2, SLC6A8, SMARCE1, SNRPB, SOD3, SOX10, SPARC, SPRY2, ST6GALNAC2, SV2B, SYT1, TAGLN, TIAM1, TIMM9,
TIMP3, TMEM158, TMSB15A, TNFAIP6, TNFSF10, TNFSF4, TRIP13, UCP2, UGDH, UGT2B28, UPK1B, VCAM1, VCAN, VSNL1, WASHC4, ZBTB20, ZFPM2, ZMPSTE24, ZNF160

Down-regulated or lower (246):
ABCC5, ABCG2, ACTN1, ADH1C, AGRN, AGTR1, AKR1B10, AKR1C3, AMOTL2, AP2A2, ARID1A, ASNS, ASS1, ATXN1, AZGP1, BACE2, BASP1, BCL2, BLNK, BLVRB, BMI1, C1QTNF3, C4BPA, CA2, CCNB1,
CDC25B, CDC42EP1, CEMIP, CEP57, CFB, CHD1L, CHN2, CIAO3, CLC, CLCA1, CLK4, CLNS1A, COG7, COL18A1, COL4A5, CPA3, CPB1, CRABP2, CSF3R, CUX1, CX3CR1, CXCL1, CXCL5, CXCL6, CXCL8,
CXCR2, CYP3A4, CYP3A7, DCTN4, DCUN1D4, DES, DHCR24, DLD, DLG5, DMTF1, DNAJB9, DNAJC12, DNAJC6, DUSP3, DYSF, E2F2, EFNA1, EMILIN1, EPHB4, F13A1, FAM117A, FCER1G, FCGBP, FCGR2B, FCGR2C,
FCGR3B, FCHSD2, FKBP11, FLNA, FLNC, FLRT3, FST, GAB2, GATA2, GC, GCLM, GDPD5, GRAMD1B, GRIA2, GSTZ1, GYPC, HAL, HDAC4, HHEX, HLA-DQA1, HLTF, HMG20B, HOXA10, HPSE, HSPA8,
HTATIP2, IFRD1, IGFBP2, INTS8, IRS2, IRX5, KCNH2, KCTD12, KIF23, KIF5C, KLHL21, KRT18, KRT19, KRT8, LAMA3, LCN2, LEPR, LGALS4, LGR5, LSM5, LSS, LTBP3, LUC7L3, LYN, MAOA,
MAP4K4, MAPK14, ME1, MMP1, MNDA, MRPS16, MRPS28, MSRB1, MTA1, MTMR11, MUC13, MYO1B, NAV2, NAXD, NCAM1, NFE2, NMU, NPL, NR3C1, NRCAM, NRP1, NRXN3, OBSL1, PAK1, PCNT,
PCSK6, PDZK1IP1, PF4, PFDN4, PGGHG, PI3, PIP5K1A, PKP3, PLEK, PLGRKT, PLOD2, POLR1D, PON2, PPBP, PPP4R1, PRR15L, PRUNE2, PSAT1, PTEN, PTGES, PTPRE, PUF60, PXMP2, QPCT, RAB11FIP1,
RAMP1, RARRES1, RASA4, REG1A, REG1B, REG3A, RNF130, RNF167, RNH1, RSRP1, RUBCNL, S100A12, S100A14, S100A8, S100A9, S100P, SDC1, SELENBP1, SEMA4C, SERPINB1, SERPIND1, SERPINE2, SETD2, SGPP1, SIAH2,
SIGIRR, SLC16A7, SLC17A9, SLC25A1, SLC43A3, SLC7A1, SMTN, SORBS1, SPEN, SPINK4, SRGN, SSBP2, STAB1, SULT1A1, SYBU, TAGLN2, TCFL5, TFPI2, TGFBI, THAP12, TKT, TLR4, TM4SF1, TM4SF4, TMC5,
TMEM164, TNNT1, TPSAB1, TPSB2, TRIB3, TRIP6, TSC22D1, TSPAN4, TSPAN8, TST, TUBA4A, TXNDC9, UBE2G1, UBR5, UTP14A, WNT5A, YBX3, ZFAND1, ZIC1, ZNF302, ZNF706

Gene set: Iodoform
